KDF1
Homo sapiens, CM4AI KOLF21J CRISPRi Gene Perturbation Atlas, Harmonizome

Up-regulated genes (223):
ACAN ACER1 ACSF3 ADAM20 ADRA1D AGXT2 AIPL1 AKNAD1 AMDHD1 ANKRD55 AQP1 ARL9 ARMH2 ASB17 ASB5 ASIC4 ASPA ASTL ATP1B3 AWAT1 B4GALNT1 BIN2 BTN1A1 BTRC C10orf90
C1orf105 C2CD2L CABP7 CASKIN2 CASQ1 CATSPERD CAV1 CCDC198 CCDC42 CD27 CD300LG CER1 CFAP184 CFI CHCT1 CHD1L CHL1 CHMP2A CHRFAM7A CLIP4 CLPSL1 CMC1 CNGB1 CNTNAP4 COL7A1
CRYBA1 CRYBB3 CSF2 CTPS1 CTXN2 CXCR5 CYS1 DRC5 DUOXA1 DUSP8 DUXB EDN1 EEF1A1 EIF3M ELAVL4 ELOA2 ELP6 EMX2 EZHIP FAM86B1 FASTK FBXO5 FCAMR FREY1 FUT3
GALR3 GARIN1A GIP GRIA2 GRM6 GYPB HMX2 HRCT1 IGFL4 IGSF22 IL16 IL5 INHBB IRX1 ITGB3 KCNJ12 KCNK6 KCNU1 KIF14 KLHL35 KLRF1 KRT24 KRT40 LGALS14 LGALS2
LIMS1 LOC122539214 LOC124902436 LPA LRRC63 LRRC8A LY86 MARCOL MFSD6L MINPP1 MIPOL1 MISP MMP3 MSTO1 MT1G MUSTN1 NAA10 NBDY NEK1 NHERF1 NKD2 NLRP5 NOC2L NONO NPFFR1
NPPA NRL NUCKS1 NVL OR2V2 OR8D4 PADI3 PAX8 PCBP3 PCDHGB2 PCMT1 PER1 PGA3 PLA2G5 PLP2 PLPP5 PODN POLR2J2 POSTN POU4F1 PRRT4 PTGES2 RAB36 RAB5A RCE1
RIIAD1 RNF151 RNF183 ROM1 RORC RPS23 RRH RSL24D1 SCLT1 SDR16C5 SEC24A SERPINA3 SGMS2 SHE SIDT1 SIRPB2 SLC16A6 SLC17A6 SLC22A7 SLC24A5 SLC32A1 SLC36A4 SLC6A13 SLC6A6 SMIM5
SMYD1 SNAI2 SNTN SNX30 SON SPATA31G1 SPEF1 SPRN SRRT STAB1 STXBP3 SYCP1 SYNJ2BP TAGLN2 TBXA2R TCP11X1 TENT5D TEX14 TEX29 TGM4 TMC2 TMEM106B TMEM134 TMEM151A TMEM244
TOMM22 TRNAU1AP TROAP TRPM2 TRPM5 TRPV5 TSPAN1 TTC22 TTLL10 TXLNB VWA3A WDR64 WDR93 WFDC8 WNK4 XCL2 XKR3 XKRX ZACN ZBED6 ZNF541 ZNF575 ZXDB
